Cell-essential genes and growth restrictive genes in a KRASG12V mutant background in PC-9, Mutation: KRAS (ETG3845) G12V
Homo sapiens, BioGRID ORCS

Genes with a significant negative CRISPR Score confer decreased growth in an KRAS mutant background upon KO (essential), genes with a significant positive CRISPR score confer increased growth in an KRAS mutant background upon KO (growth restrictive)

Cells: PC-9 (Lung Adenocarcinoma Cell Line)
Setup: Timecourse, 12 Doublings, Mutation: KRAS (ETG3845) G12V
Phenotype: cell proliferation
Library: Brunello (human) (CRISPRn, knockout, Cas9)
Format: Pool, positive and negative selection
Genes scored: 19363
Analysis: MaGeCK
Hit criterion: Score.1 (CRISPR Score (CS)) < -0.5 AND Score.2 (Log10 (p-value)) > 1.3 OR Score.1 (CRISPR Score (CS)) > 0.5 AND Score.2 (Log10 (p-value)) > 1.3
Study: Vichas A (2021), PMID 34373451

Hits (1637):
DAD1, PPP6C, CCDC28A-AS1, CCT6A, RPL8, PCNA, PSMA7, ATP6V1B2, PSMA6, RPS15, POLR2A, CDK1, PRPF19, UTP15, RPL34, GPN2, RPS10, PRPF8, UBA1, GRPEL1, SOD1, MTREX, RPL17, CDC45, LTO1,
TAF6, MAK16, HSPE1, ATP6V1D, POLR2L, RPS15A, SMC2, SF3B5, PAK1IP1, RPS13, TICRR, IARS1, NLE1, BIRC5, TRMT112, RPL18A, RPS4X, GTPBP4, EFTUD2, LSM2, RPL23A, PSMB4, RPS17, SNRPF, RPL4,
CCT4, RPS26, SDHB, PSMB7, POLD2, KIF11, RPIA, MAT2A, SNRPD3, DDX20, HSPD1, ERH, SYS1, TOP2A, GINS2, U2AF1, TIPIN, EEF1A1, POLR3A, UBE2I, SNRPD2, EIF4A1, ABCE1, CCNH, GNB1L,
PHB2, RPL23, DCAF1, RPS24, RPL9, PCBP1, ALG2, RPSA, VARS1, RBM22, ATP2A2, RPL12, NOL10, VCP, PGD, RPLP2, RPS3A, RPL11, EIF4A3, NEDD8, SCAP, RSL24D1, MPHOSPH10, ERCC2, POLR1C,
PPP1CB, NXF1, CHEK1, RPS20, CAPZB, MARS1, SRSF2, ATP6V0B, RPL18, RPS19, TRPM7, BANP, PPIL2, DHFR, DYNLRB1, SRP54, FDX2, CTU1, DDX47, POLE, RPS9, ATP6V0C, RPAP2, DDX18, CIAO2B,
RPS8, PHF5A, PFAS, PSMB5, TTC27, YRDC, RPS27, RPL31, RPS18, POLR3B, RPL17-C18orf32, PGS1, POLR1B, EIF3I, PFDN2, ADSL, DKC1, KARS1, THOC1, UTP4, HNRNPC, RPL27, PPP4C, PSMA4, TERF2,
PWP2, PAICS, INTS6, VPS25, PPAN, SMU1, COPA, DTYMK, RUVBL1, DNM2, XPO1, DIS3, BUB3, DUT, PRMT1, NAPA, LRRC37A, THAP1, CARS1, DNA2, SBNO1, PHB1, DPH3, CPSF2, RPL5,
TUBB, DHX15, RUVBL2, NAMPT, ALDOA, SF1, DCTN6, RPS11, PLK1, PRMT5, RPL15, EPRS1, GART, MTBP, LRRC37A3, GAPDH, RANGAP1, GGPS1, NHP2, DDX54, SNRPA1, MYC, PSMA5, RBM8A, ALG11,
TIMM10, KIF23, SEC22B, SDHC, POLD1, ARL2, RRP1, EIF4E, USO1, RRM1, CDC7, KPNB1, RPL19, EAF1, RPLP0, EXOSC2, PSMG3, POLR2B, HMGCS1, RPL13, IARS2, POLR2C, ATP6AP1, SEPTIN7, CLTC,
ECD, FDXR, TSLIG1, PRPF4, GTF2A2, RPL7, PRELID1, PHAX, AQR, MMS19, SEC13, CRNKL1, COPS5, RAD51, SUPT16H, CNOT3, EIF2B3, NUP98, NIP7, POLR2J, WDR77, NSMCE3, SNRPG, GMPS, LYRM4,
DDX55, SMC3, H3-3A, PSMB2, RPL10, SNRPD1, RPS6, LSM4, RPL35A, ARIH1, EIF6, PSMA1, PPP1R8, GMPPB, TBCD, ERCC3, TRRAP, RPS14, EXOSC10, COX15, MFAP1, INTS11, CCT2, TBCC, COPS2,
CHAF1B, HSPA9, NBPF15, POLR3H, RPL37A, NOL6, BCL2L2-PABPN1, RPA3, RBX1, RPL6, EIF1AX, SUPT4H1, IPO13, DDX10, TBC1D3D, PTPMT1, CDC37, GNL3, UBA52, PSMD12, SRSF1, FBL, CCT3, PRPF38A, ISY1-RAB43,
NOL9, COX17, UROD, LSM7, PSMD3, SUPT6H, RPL7A, GARS1, MRPL57, AHCY, ATP6V0D1, UTP23, LSG1, POLR3C, WDR12, SRSF7, SAMM50, MED11, HSPA5, ANAPC2, TIMELESS, LSM6, TUT1, POLR2I, SDAD1,
BUD31, ACTB, ECT2, TUBGCP2, POLR2J3, DTL, SS18L2, ZNHIT2, PELP1, EIF5, SACM1L, IGBP1, PSMD6, CCT7, RPF2, COPS6, PMVK, CIAO3, HSCB, NUDT21, RPS10-NUDT3, WASHC1, RPL36, RPL24, DNAJC11,
CPSF3, NOP16, ATP6V1H, RBBP4, PLRG1, GPHRB, RPP21, ENO1, NCBP1, USP39, DCTN5, RBM39, RPA2, CCNB1, CLP1, RFC5, RFT1, BRF2, NUTF2, POLR1A, DDX23, SSU72, PGK1, ANAPC11, HARS1,
WDR55, EIF3A, CDC20, PFDN5, AAMP, SCD, AURKB, CDCA8, AARS1, ABCF1, EIF2S1, FNTA, PRPF40A, NBPF9, TAF1B, GTF2B, RAN, NOP56, SLC7A5, PAFAH1B1, ZCRB1, GOLGA6L1, FAU, GALNT13-AS1, PPIAL4E,
IMP3, EIF3D, RPL27A, TANGO6, TRIAP1, ETF1, POLR2G, METAP2, TELO2, LARS1, RACK1, TCP1, EIF2S3, POLR1E, BYSL, PSMC4, MDN1, TRNT1, RPS16, RPL28, INTS10, RPL21, VHL, PPCS, GPHRA,
RPL26, MCM7, DHX9, EIF4G1, RPP30, SMC6, CIAO1, RPL30, XRN2, WDR74, ELL, XAB2, PSMB3, PRIM1, THOC3, TFRC, UXT, ATIC, LUC7L3, CDK9, CHMP6, MED12, RPL10A, PSMD13, CAP1,
PKM, TRMT5, COPE, PPP1R11, UBL5, SMC4, SRSF3, DHX37, PCBP2, PRELID3B, RPL32, EEF2, NUF2, TBC1D3I, TBL3, NUBP1, MAD2L2, HINFP, TRAPPC11, RRN3, PPP2CA, RHEB, UBA3, UBE2N, HAUS8,
CENATAC, ISY1, NEDD1, PSMB1, DDX49, MBTPS1, NOP58, GFER, INTS2, UBE2F, NOB1, DDOST, INTS3, UBR4, ZNF207, UTP3, GNL2, NSF, PSMD14, IMP4, PSMD4, TOMM40, TUBG1, KAT8, AP2S1,
NPLOC4, LONP1, PRC1, MED8, EXOSC9, DDX42, WDR18, SBDS, DBR1, DOHH, SMC1A, CYB5A, CCT5, GMNN, POLR3K, NOP2, PREB, PES1, HAUS5, MED4, SKA2, TIMM29, NUP85, UTP20, SNRPE,
ELOC, CTR9, USP37, RFC3, RPS12, ATP6V1E1, XRCC6, RSL1D1, MASTL, IST1, CEP85, RBM25, UPF1, POLR2K, TPT1, RPA1, SPC24, COPB1, RPS23, DHPS, POLR2F, EIF2B5, ZBTB17, CENPK, NOC4L,
MCM3, SPDYE2, ISCA1, HUWE1, EXOSC5, PSMG2, RPE, DARS1, PCID2, TBC1D3K, MTOR, PRPF38B, AFG2A, POP5, ELOB, EIF5A, TAMM41, POLE2, RARS1, HNRNPK, ZNF626, RAE1, PSMD8, ARF4, WDR46,
CSE1L, EMC7, WDR75, PPAT, DHX8, RPL37, WDR70, MTHFD1, COG4, RABGGTA, BUD23, PPWD1, TIMM9, ROMO1, COG8, UXS1, CUL3, GPN1, FARSA, RPS5, NSA2, SPC25, CENPM, MVD, RPL13A,
DDX3X, SF3A1, RPS3, H3C15, NIPBL, EIF3CL, MED6, DNAJC17, NUCLEOLIN, NOSIP, RPL3, TRAPPC5, TSR2, RCL1, NUP160, RPL35, UBE2L3, TTI1, IMPDH2, SPOUT1, SLC33A1, ACTR10, RRM2, NBPF10, ZPR1,
NUP88, SF3B1, MBTPS2, UTP11, PSMB6, MCM6, VPS28, SF3B3, RPLP1, RRS1, TAF1C, SNRNP200, RAD51C, TPI1, CDC6, INO80, RPS21, CAD, BUB1B, RFK, PSMD7, INTS14, EGFR, PSMC1, CCND1,
EXOSC6, CMTR1, NHLRC2, LIAS, STRAP, EXOSC4, PPP1R12A, PKMYT1, NARS1, FIP1L1, SNUPN, TP53RK, DHODH, EIF2B4, INTS8, GUK1, CEBPZ, DNAJC9, CRCP, SEC61A1, MIS18A, CKAP5, PMPCA, PYROXD1, ALAD,
BCS1L, COPG1, ACTR1A, DDX21, CDC123, LSM5, NCAPG2, EIF3B, BOP1, SRBD1, ZNF830, WDR3, WDR33, NUP93, HNRNPL, UTP6, RACGAP1, YARS1, NCAPH2, COX6B1, DNLZ, PMF1-BGLAP, CPSF4, SPDL1, RAD51D,
CHCHD4, ATP5F1B, NDOR1, NAA15, COASY, ALAS1, ATP6AP2, NOP10, NACA, YAE1, XRCC5, COPS4, COA6, LSM8, KAT5, GINS4, ATP6V1A, SLC3A2, MVK, ATP5PD, ASH2L, INTS1, SDHA, POLR2D, FUBP1,
GTF3C3, METTL3, PTPN11, CLSPN, NELFB, SNU13, G6PD, TPRKB, AGAP9, NAA50, SLU7, ANAPC5, SFSWAP, SLC7A1, SMNDC1, WBP11, CSNK1A1, AGAP5, RPS7, POP1, PGAM1, TBC1D3F, PPIE, ARMC7, PDRG1,
DDX41, SF3B2, TBC1D3H, UBAP1, GEMIN5, CMPK1, CGB8, NAA10, UBTF, RNGTT, CFL1, RTF2, RFC2, PSMD11, SNRNP40, AFG3L2, DHX33, RIOK2, POLR3F, NDC80, SMN2, TRAPPC1, CDIPT, TFDP1, ATP6V1C1,
TUBGCP4, TTI2, UBA2, KRR1, EIF2S2, CWC22, CENPL, DHX36, ICE2, FCF1, TNPO3, TAF2, EMC3, GET4, TIPARP, OSBP, WDR43, RPS28, HSPE1-MOB4, DDX52, ACO2, RRP9, ATP5F1A, SON, RRP15,
XPO5, DNAAF10, AFG2B, SNRNP25, PSMD1, SRSF6, TKT, CDC5L, INTS9, NELFCD, PRPF6, ISG20L2, PSMA2, RGP1, DLD, WDR36, DDX6, AIRIM, CDC23, ARCN1, ARFRP1, UQCRC2, CDK2, NUP155, SPDYE2B,
CHAF1A, RAD9A, SNRNP27, SNAP23, RPN2, ELP2, NMT1, CFAP298, KTI12, ANKLE2, PDCD11, KIF18A, ATP1A1, GPX4, ORC1, NDUFAB1, PGM3, HMBS, ATP6V1G1, UHRF1, LAS1L, NUP62, CGB5, URI1, ANKRD49,
LSM11, KRT18, MRPS18A, VPS36, SNAPC5, TTC4, EIF2B2, CNOT9, RPN1, TAF6L, UQCRFS1, RPS29, NCAPD3, HCFC1, TOMM22, MFN2, LTV1, TINF2, PSMA3, CGB1, TUBA1B, U2SURP, DCAF13, AKIRIN2, WDR82,
AMY2A, DNAJC8, PSMG1, PFDN6, SF3A2, TNPO1, TOE1, ALG1, EIF3G, STAMBP, RBM17, OGT, FPGS, ORC6, WDR1, EIF2B1, VPS16, RTF1, VARS2, METAP1, NPIPA1, TTC7A, UQCRQ, RPAP1, GOLGA8J,
TBC1D3B, IK, SF3B4, GOSR2, AGAP4, SEM1, DDX56, NAA20, CLNS1A, RIC1, FTSJ3, RTCB, BRIX1, KANSL3, NVL, SRP14, HAUS1, NBPF20, HYPK, EIF3E, GTF3C5, DONSON, TXN, TUBB4B, METTL14,
METTL16, GOLGA6C, COPB2, PLK4, NUP205, GTF2H4, OXA1L, ZC3H8, RPL39, ISCA2, HAUS4, TOPBP1, TGIF1, WDHD1, MRPL4, INTS4, EIF1AD, MRPS14, GFPT1, ZNF574, SNRPC, EXOSC1, GPKOW, ALG13, KANSL1,
PMPCB, CDK7, PDCD7, POLR3E, ABCB7, NOC2L, DMAP1, RNF20, SMG1, TTC1, YARS2, CGB7, ACOX1, POLRMT, GEMIN4, U2AF2, PELO, ESS2, SHQ1, PPIAL4C, VPS13D, PPIAL4F, MED14, URB2, ANAPC1,
GNPNAT1, RPS27A, PSMC5, UMPS, DDX46, BANF1, TOMM20, DIMT1, CENPN, ACSL3, SMC5, ZCCHC7, ELAC2, MMS22L, SIN3A, ALYREF, URB1, KANSL2, MTPAP, SRP72, RPS25, TIMM13, PSMC6, NPM1, ELP5,
SDE2, RBBP5, ARPC4, FBXW11, RNMT, RPP14, AMY1B, PSMC2, LIN9, BRCA1, ANKRD20A1, GTF3A, ELP1, SKP1, TMED10, NCAPG, GTF2H1, POLR3D, COPZ1, EWSR1, ELP3, SURF6, ACTR2, RABGGTB, CHURC1-FNTB,
QARS1, TPK1, NFS1, TMED2, CSNK2B, POLR2H, TRIM43, GET1, MRPS18B, GOLGA8K, RTEL1, SSRP1, PPP1R10, NUBP2, MED30, PWP1, POP7, TBC1D3G, TP53TG3D, XRCC3, SRP68, CHORDC1, EIF3C, GEMIN2, AP2M1,
GINS3, NOL12, USPL1, ZNG1B, TPX2, NCBP2, RPL38, DICER1, UBA6, CHERP, AK6, SRP9, PPP1R7, CEP192, H3C14, GNL3L, RCC1, AMY1A, TOP3A, ATP5MF, UQCRB, TIMM17A, MCM5, PDPK1, KCMF1,
SNRNP35, NDUFA11, CDC40, NIFK, SEPHS2, NPIPA3, DHX35, TBC1D3, ARHGAP29, PAXBP1, DLST, NGDN, SENP6, ILF3, SFPQ, UBA5, NAA25, HIRA, ITGA3, HEATR1, GEMIN7, SNAPC3, ATP5F1D, SPDYE6, LRR1,
PPCDC, ELP6, CNOT1, CENPA, ABT1, POLR1D, COX4I1, ZNG1C, CFLAR, UQCRC1, RUMY3, CCNK, PRPF18, GABPA, MAU2, ZCCHC9, GINS1, DNMT1, MRPL15, UTP14A, PSMC3, PSTK, NBAS, SEH1L, MRPL38,
TTK, ESF1, FAM25C, SNAPC2, VPS45, NMD3, SRSF11, MAX, DCTN4, POLD3, GOLGA6L6, SMN1, TBC1D3C, WDR83, GBF1, KMT5A, ESPL1, MRPL39, UPF2, RMP64, SMARCD1, HEMK2, SLC25A3, RAC1, ACACA,
MCMBP, ATXN10, CHD4, SRF, DOLK, MCRS1, WRAP53, VPS18, RPL7L1, FH, RIOK1, ATP5F1E, MOCS3, TXNL4B, CTNNBL1, HSP90B1, ISCU, MRPL44, CINP, SAP18, CFAP20, PRPF31, NR2C2AP, CPSF6, MRPL20,
DCPS, UAP1, COG3, CTDNEP1, SIGLEC10-AS1, KIN, SYMPK, MYBL2, TEAD1, TBCE, DPAGT1, HSD17B10, ANAPC4, CENPT, PTPN23, NSMCE4A, NUP43, HMGCR, EEF1G, WDR25, ADSS2, MEPCE, TRAIP, NPIPA2, MIS18BP1,
NRF1, CENPW, SRP19, NPIPB6, ILF2, BTF3, STARD7, PI4KA, SUPT3H, SCO1, PIK3C3, AP3M1, USB1, TUFM, NUS1, SLC4A7, ORC3, MRPS25, WEE1, GTF2H3, TUBGCP3, USE1, ARPC3, CTU2, RPAIN,
HAUS7, UBAP2L, CYC1, CSTF3, ATP5PO, COX7C, PRORP, NRDE2, SKP2, TBCB, ALG14, STIL, TGS1, PPIAL4D, SEC61B, FSAF1, ZNG1E, RPF1, POLA1, AHCTF1, MRPS12, RAB6A, MRPL30, IRF2BP1, AFF3,
BMS1, MED31, NOTCH2NLA, DDB1, SLC25A19, TARS2, MARS2, GEMIN8, PPIL4, WDR7, SMARCA4, SNAPC4, INTS5, PGP, SNAPC1, TMEM131, MED15, MOB4, PFDN1, CDRT15P3, ITGB1, RPTOR, CLASRP, HARS2, RPEL1,
POLR2E, POP4, SNRNP70, ZNHIT6, SART3, EMC1, DDX59, SNF8, LETM1, TYMS, VMP1, PRIM2, CTDP1, SSB, IPO7, TFB2M, DHX16, NAE1, SUPT5H, DPH6, EXOC1, ATP5F1C, MYL12B, RMP24, EIF5B,
NDUFS5, NUTM2A, NRBP1, GLRX5, TASOR, VPS33A, NCAPD2, TAF1A, GFM1, ZNHIT3, TEKT4, GPI, CAMLG, NOPCHAP1, CDC16, HSPA8, EXOSC8, BRF1, CHMP5, MRTO4, FARSB, ATP6V1F, ATXN7L2, COX11, CDC73,
ANKRD20A3P, TFAM, POT1, PDCD5, GSPT1, GTF3C4, INTS15, ZRSR2, PUF60, SEC61G, CHMP3, GTF2E1, DCTN2, SDHD, SETDB1, PISD, OSGEP, GLE1, NOL8, TEDC1, CRLS1, MTG2, SLC1A5, AQP7, NBPF14,
KCTD10, LENG1, NUDT4, SNW1, PPP6R3, MRPS2, CCDC137, AIFM1, TBC1D3L, TRIM49C, HOXD12, ERBB3, KAT7, LIPT1, NOLC1, RCC1L, MED16, EMG1, RNPS1, THAP12, SAE1, UBE2D3, SUPV3L1, ZNF492, CTPS1,
SLC17A7, SNRNP48, HAUS6, TMA16, DDX27, PRAC2, GET3, FECH, LARP1, MED28, CCS, SRRD, TOP1, GABPB1, DHX38, APC, RPL36AL, MRPL45, TRAPPC2, VMA12, COA5, MCM10, STX18, RBM19, RAB10,
THOC2, UROS, SARS2, POLR1G, TRIM33, NOP14, ZNF335, FEN1, MRPS34, NAT8B, PNPT1, VPS29, MRPL17, TUBA1C, BARD1, WDR5, PITRM1, TAF12, MZT1, CCDC12, MRPL14, PPP1R37, POLA2, PGBD3, MRE11,
PSMG4, CT47A6, CDAN1, NAT10, NPY4R, CACTIN, COPS3, SKIC8, CCDC174, PRP4K, SGF29, KDM2A, NUP214, SARS1, AGAP6, CENPH, CCAR1, HMGB1, GOLGA8H, MED26, GRB2, SMG6, HSPA14, CDT1, POMP,
TSLIG3B, YKT6, DPH2, DDX24, GTF2F1, MRPL12, VPS11, TMEM41B, SEC23B, KNL1, VBP1, EEF1B2, KPNA2, THG1L, SNAP29, UFD1, AMY1C, SETD2, CHD8, USP17L28, AARS2, FBXO46, DYNC1I2, BICRA, SLC35B1,
NCOA4, ZNF236, PTPA, ORC4, RFPL4A, OGDH, TBC1D28, UQCR10, RBM15, MYBBP1A, RABIF, RNF103-CHMP3, MPHOSPH6, UTP25, HIF3A, TWNK, DNTTIP2, DGCR8, TARDBP, MRPL34, ELAVL1, ZNF230, SEC63, AATF, RARS2,
ATRIP, TADA1, KAT2A, AMD1, SASS6, RAD17, ARL17A, SPCS2, POLR1H, ADAT3, LDLR, MED22, VPS51, COG1, LIMS1, UBE2G2, TECR, MRPS7, CDK12, NPIPB9, VRK1, ANAPC15, STAG2, PTP4A2, IMMT,
MED10, GTF2E2, CCT8, USP44, DR1, SAMD4B, SLF2, MED18, OSTC, ZMAT2, FAM25G, NAF1, COX5B, USP17L19, 729574, CPAP, PAK2, DCTN3, RNASEK, HMGA1, HUS1, BECN1, TAF3, MED17, ANGPTL6,
MCM3AP, NELFA, LINC02210-CRHR1, PARS2, SMARCB1, C6orf136, UTP18, NBPF4, TAF8, HDAC3, MCM2, NLRP12, NUP54, SEC62, MRPL37, BRD4, NAA38, CD101, ZBTB35, EXOSC7, RRP7A, HAO2, FXN, PRKRIP1, USP5,
LIN37, SPDYE5, CYCS, MARK2, SENP8, ZNG1F, AZIN1, NPIPB3, TACC3, AURKAIP1, SHLD2, TUBGCP5, TRIM49D2, SREK1, TAPT1, CWC15, PRKD2, MRPL46, DDX51, INTS13, HS6ST1, SLC7A6OS, MRPS27, USP36, USP15,
NDUFV2, EIF1, TM2D1, GAGE12I, FOXD4L1, ADRM1, RNPC3, FLT3LG, PI4KB, RFTN1, TFIP11, THOC5, LSM12, TSEN2, RPUSD4, BPTF, NDUFA1, LOC388436, OXSM, PABPC1, MRPL53, RGPD5, TIAL1, CERS1, GLMN,
CGB3, SNIP1, MRPL27, RAD23A, GAR1, RPP38, LIN54, GALE, TBKBP1, PROM1, MESP1, FOLR1
